Organism: Homo sapiens
Source: Enrichr library RummaGEO DrugPerturbations 2025
Set type: genes differentially expressed after treatment with a drug or compound
Resource: https://rummageo.com/

Up-regulated or higher (626):
ABCB5 ABCC2 ABCC4 ABCF1 ABHD3 ACAA2 ACO1 ACP6 ACSF2 ADA ADAM15 ADAM33 ADAMTS3 ADCY8 ADGRV1 AEN AJUBA AKAP13 AKR7A2 ALDH1L1 ALDH9A1 ANGPT2 ANGPTL2 ANLN ANTXR1
ANXA5 ANXA6 AP5B1 APOBEC3C APOL2 ARHGAP24 ARHGAP28 ARHGAP42 ARHGDIB ASAP3 ASPH ATOH1 ATOH8 ATP1A2 ATP6V0E1 ATP8B3 ATRAID AXL BACE2 BAK1 BCHE BCL2L12 BDH2 BMF BMP5
BMP6 BOC BTG3 BTN2A2 BTN3A1 BTN3A3 C1orf54 C2CD4C C8orf88 CA4 CADPS2 CALCRL CALR CALU CAMK1G CASP7 CCDC74B CCDC8 CCND1 CCS CD40 CD72 CD82 CD99 CDH23
CDH6 CDK1 CDK5RAP3 CDK6 CDON CELSR1 CEP112 CEP152 CFAP221 CIB1 CLDN1 CLDN11 CLEC4D CLEC7A CLIC1 CLYBL CMBL CMKLR2 CMTM3 CMTM6 CNN3 CNPY4 CNTNAP3 CNTNAP3B COL11A1
COL14A1 COL4A2 COL4A6 COLGALT1 COPRS CORIN CPNE8 CPT2 CRB2 CREB3L2 CRISPLD1 CRTAP CRYZ CSF1 CSPG4 CSRP2 CTDSP2 CTSC CTSL CXCR4 CYB5R2 DAAM2 DAPK2 DCTD DDB2
DDIT4 DDR1 DDX60 DENND2B DIAPH2 DIAPH3 DISP1 DLC1 DLG1 DNAJC1 DNASE2 DNPEP DOCK1 DOCK6 DPY19L1 DRAM1 DSE DYRK3 DZIP1L E2F7 ECE1 ECI2 EDA2R EDNRA EEF2K
EFNB1 EGF EIF2AK4 EML1 EMP2 EMP3 ENOSF1 ENPP2 EPB41L2 EPDR1 EPHA2 EPHB4 EPS8 ERC2 ERG ERLIN1 ESM1 ETFDH ETS1 ETV1 EXOSC7 EYA4 FAH FAHD2A FAM110A
FAM13A FAM89A FASN FBF1 FBLN1 FBN2 FBP1 FBXL7 FBXO43 FEZF2 FGFR1 FGFR2 FKBP10 FKBP14 FLNC FLT1 FLVCR2 FMNL3 FMO4 FN1 FNDC3B FOSL1 FRRS1 FSBP FZD6
FZD7 GALNT12 GANAB GAS1 GAS6 GATA3 GDF7 GGA2 GGCX GJA1 GLI3 GLIPR2 GLMN GLUL GM2A GNB4 GNG11 GNG5 GNPDA1 GPAA1 GPC6 GPR143 GPR157 GPX7 GPX8
GREM1 GSR GSTM1 GSTM4 GSTO1 GTF2H2C_2 GTPBP2 GULP1 H2AC6 H6PD HADHB HAS2 HDAC9 HDLBP HEG1 HEPH HEXA HIBADH HLA-A HLA-B HLA-C HLA-DMB HMCN1 HMGN3 HPS1
HSD17B14 HSD17B8 HSDL2 HTR1D ID1 ID3 IER5 IFI6 IFT122 IFT172 IKBIP IL17RA ILDR2 IMPACT INPPL1 IQGAP1 IQGAP2 ISG20 ISM1 ITGA1 ITGA2 ITGA5 ITGA6 ITGB5 ITM2C
KANK1 KANK2 KATNAL2 KCNE5 KHNYN KIAA1210 KIAA1755 KIF1C KLHDC8B KRT23 LACTB2 LDB2 LDLRAP1 LEF1 LGR5 LHFPL2 LIMA1 LMCD1 LMNB2 LNX1 LPAR4 LTA4H LTBP1 LYN MAGT1
MANF MAP3K20 MAP3K8 MAP7D3 MAPK15 MARVELD1 MAVS MC4R MCC MCCC2 MCUB MDFIC MED12L MFAP2 MFAP4 MFGE8 MGST2 MICA MIPEP MITF MIXL1 MLKL MNS1 MOB1A MOGS
MOV10 MPV17 MRC2 MRPL49 MSH5 MSN MSX1 MSX2 MTR MXD3 MXRA8 MYL12A MYLK MYOZ3 NANOS3 NBPF10 NBPF14 NBPF19 NBPF26 NBPF8 NCSTN NDE1 NDNF NECAB3 NECAP2
NECTIN4 NEDD9 NEK2 NEK9 NELFE NEMP1 NENF NFATC4 NFKB1 NID1 NKD1 NOD1 NOTCH1 NOTCH2 NOTCH2NLR NOTCH3 NPRL3 NR3C1 NUAK2 NUP37 NYNRIN OAF OSBPL3 OTX1 OXR1
P3H4 P4HA1 P4HB PABPC4L PALS1 PARD3B PARP14 PARP4 PARS2 PAX6 PCCB PCDH18 PCDHA6 PCYT1A PDE5A PDE8A PDIA4 PDIA5 PDIA6 PDLIM4 PDLIM5 PDPN PEX11A PEX2 PGM1
PGM2 PGPEP1 PHF11 PHLDA3 PHLDB2 PIR PKP4 PLAG1 PLAGL1 PLAUR PLCXD1 PLD2 PLEKHB1 PLEKHG1 PLIN2 PLIN3 PLOD2 PLS1 PLS3 PM20D1 PMAIP1 PMEL PNKP PODXL POGLUT3
POLH POLR2J2 PON2 PPIB PPM1M PPP4R4 PRCP PREX1 PRPF38B PRR5L PRRX2 PRX PSME1 PTGIS PTGR1 PTN PTPN14 PTX3 PXMP2 QKI RAB13 RAB34 RAB38 RAB42 RAB7B
RAD51B RASA3 RAVER2 RBBP8 RBMS2 RCN1 RD3 RECQL RELL1 REST RETSAT RFTN2 RGS3 RHBDF1 RHBDF2 RHOA RHOC RHOD RILPL2 RIOX2 RORA RPL23 RPL27 RPS27L RPS6KA1
RREB1 RTKN RUMY3 S100A13 S1PR1 S1PR5 SAXO6 SCPEP1 SDC2 SDK2 SEC14L4 SEC61A1 SELENBP1 SEMA3C SEPTIN10 SEPTIN2 SERPING1 SERPINH1 SERTAD3 SHCBP1 SHQ1 SHROOM3 SIPA1L1 SLC12A4 SLC16A2
SLC1A5 SLC25A37 SLC26A2 SLC26A6 SLC35G1 SLC39A1 SLC39A8 SLC6A12 SLCO2A1 SMAD3 SMIM20 SMIM30 SNAP23 SNAPC1 SOAT1 SORBS3 SOST SPART SPHK1 SPICE1 ST6GALNAC6 STAT1 STEAP1B STK24 STK33
STON1 STON2 STOX1 STRIP2 STT3A SUCLG2 SUMF1 SURF4 SVIL SWAP70 SYCE2 SYPL1 TBC1D2B TCF7L2 TCTN3 TEAD1 TENT5A TGIF1 THEMIS2 THSD4 TK1 TLN1 TMBIM6 TMED4 TMED9
TMEM132C TMEM243 TMEM38B TMEM39A TMEM79 TMEM98 TNFAIP8 TNFRSF10B TNFRSF10D TNFRSF12A TNIP1 TNNT1 TOM1L1 TONSL TPBG TPM2 TPM4 TRABD2B TRAF5 TRAM2 TRIM25 TRIM5 TRIM65 TRMT112 TRMT2A
TSACC TTC8 TTLL4 TTYH1 TTYH2 TUBB4B TUBB6 TWSG1 TXNDC12 TXNDC5 TXNRD3 TYMS TYRP1 TYSND1 UACA UBE3D UNC5B UST UTRN VAMP3 VEGFD VGLL4 VIM VIT VSIG10
WASF2 WFDC2 WIF1 WIPF1 WLS WNT10B WNT2B WNT5A WNT9B WWC2 WWC3 XKR8 XYLT2 YBX3 YES1 ZCCHC9 ZFP36L1 ZIC2 ZIC4 ZIC5 ZNF217 ZNF395 ZNF521 ZNF705G ZNF707
ZNRF3

Down-regulated or lower (1659):
AASDHPPT, ABTB2, ACBD5, ACSL3, ACSL4, ACSL6, ACSS2, ACTG1, ACTR10, ACTR2, ACTR8, ACVR1B, ACVR2A, ACVR2B, ADA2, ADAM22, ADAM29, ADCY1, ADCYAP1, ADD2, ADGRB3, ADGRL3, ADPRHL1, AFAP1, AFTPH,
AGAP1, AGBL1, AGBL4, AGO4, AGPS, AGTPBP1, AJAP1, AKAP11, AKAP6, AKAP9, AKIRIN2, ALDH1L2, ALDH2, AMER2, AMER3, AMIGO2, AMN1, ANK1, ANK2, ANK3, ANKRD12, ANKRD13A, ANKRD17, ANKRD46, ANKRD50,
ANKRD6, ANKS1A, ANKS1B, ANO5, ANOS1, AP1AR, AP1S2, AP2B1, AP3B2, AP5M1, APBA1, APBB2, APLP1, APOB, ARFGEF1, ARHGAP21, ARHGAP36, ARHGEF7, ARHGEF9, ARID1B, ARID3C, ARID4B, ARL6, ARL6IP5, ARL8A,
ARMCX1, ARMCX3, ARMCX5-GPRASP2, ARMH4, ARPC5, ARPP19, ARPP21, ARRB1, ASAH2B, ASAP1, ASIC1, ASIC2, ASNS, ASTN1, ASXL3, ATAD1, ATAD2B, ATAT1, ATCAY, ATF7IP, ATOSA, ATP1A3, ATP2C1, ATP6V0A1, ATP6V1A,
ATP6V1B2, ATP6V1G1, ATP6V1G2, ATP6V1H, ATP8A1, ATP8A2, ATP9A, ATPAF1, ATRNL1, ATRX, ATXN3, ATXN7L3B, AUTS2, AVL9, AZIN1, B3GALNT1, B3GALT1, B3GALT2, B3GAT2, B4GALNT1, BACE1, BACH2, BASP1, BCL11A, BCL11B,
BCLAF3, BDNF, BDP1, BEND4, BEND5, BEX2, BEX4, BICD1, BICRAL, BIRC6, BIVM, BLCAP, BLTP1, BLTP3B, BMP3, BMPR2, BNIP3L, BPTF, BRAF, BRD10, BRD3, BRINP1, BRINP2, BRINP3, BRIP1,
BRWD1, BRWD3, BSN, BTBD1, BTBD10, BTF3L4, BTRC, BUB1B-PAK6, C11orf71, C11orf87, C14orf132, C17orf100, C17orf75, C18orf32, C1orf21, C1orf216, C1orf50, C1orf52, C1QL3, C1QL4, C2CD5, C2orf80, C5orf58, C6orf62, CA10,
CABYR, CACNA1B, CACNA2D1, CACNA2D3, CACNB4, CACNG2, CACNG4, CADM2, CADM3, CADPS, CALHM4, CALM1, CALM2, CAMK2N1, CAMK4, CAMKK2, CAMSAP1, CAMSAP2, CAMTA1, CASD1, CASK, CASKIN1, CASZ1, CAVIN4, CBLN1,
CBLN2, CCBE1, CCDC112, CCDC126, CCDC184, CCDC198, CCDC50, CCDC88A, CCDC91, CCNG2, CCNI, CCNT2, CCSAP, CCSER1, CCSER2, CD163L1, CD200, CD24, CDC42, CDC42BPA, CDC42EP3, CDH18, CDH19, CDH8, CDHR1,
CDIN1, CDK17, CDK5R1, CDKL1, CDKL2, CDKN2D, CDS2, CELF2, CELF3, CELF4, CELF5, CELF6, CEP170, CEP41, CEP97, CER1, CERS6, CHD9, CHL1, CHML, CHN1, CHRDL1, CHRM2, CHRM3, CHRNA4,
CHRNA6, CHRNB2, CHRNB3, CHST1, CHST11, CHST9, CILK1, CISD1, CLASP2, CLCN3, CLCN4, CLIP3, CLSTN2, CLVS1, CLVS2, CMIP, CNKSR2, CNST, CNTN1, CNTN5, CNTN6, CNTNAP2, CNTNAP4, CNTNAP5, COMMD3,
CORO1C, COX20, CPEB2, CPEB3, CPLX2, CPLX4, CRABP1, CRACD, CREB1, CREBL2, CRIPT, CRMP1, CSDE1, CSGALNACT1, CSMD3, CSNK1A1, CSRNP2, CTBP2, CTNNA2, CTNND2, CTTNBP2NL, CUL4B, CUX2, CXADR, CXXC4,
CYCS, CYLD, CYP27C1, CYP51A1, CYRIA, DAAM1, DCC, DCHS2, DCLK1, DCLK2, DCTN4, DCTN6, DCUN1D1, DCUN1D4, DCUN1D5, DCX, DDX25, DDX5, DENND5B, DGKB, DGKI, DHX36, DICER1, DIP2B, DIPK1A,
DIRAS1, DIRAS2, DISP2, DIXDC1, DLGAP2, DMBX1, DNAAF3, DNAAF9, DNAJA2, DNAJB5, DNAJB6, DNAJC15, DNAJC18, DNAJC22, DNAJC6, DNER, DNM1L, DNM3, DOCK11, DOCK3, DOCK4, DOCK7, DOK3, DOK5, DOK6,
DOP1A, DOP1B, DPF1, DPF3, DPP10, DPP6, DPYSL2, DPYSL3, DRGX, DSCAM, DST, DSTN, DUSP12, DUSP4, DUSP8, DYM, DYNC1H1, DYNC1I2, DYNC1LI1, DYNC1LI2, DYRK2, DZIP3, EAF1, EBF1, EBF2,
EBF3, EDIL3, EFR3B, EHBP1, EIF1AX, EIF1B, EIF4A2, EIF4E3, ELAPOR2, ELAVL2, ELAVL3, ELAVL4, ELMO1, ELMOD1, ELOVL4, ENAH, ENC1, ENOX1, ENTPD4, EPB41L1, EPB41L4A, EPC2, EPHA10, EPHA3, EPHA5,
EPHA6, EPHA7, EPHB1, EPHB2, EPM2AIP1, EPS15, ERBB4, ERC2, ERICH3, ERV3-1, ESRRB, ETFB, ETFBKMT, ETNK1, EXOC1, EXOC5, EXOSC6, EYA1, FABP3, FAIM2, FAM117B, FAM120B, FAM131B, FAM13B, FAM13C,
FAM161B, FAM163A, FAM169A, FAM171B, FAM177A1, FAM219A, FAM229B, FAM234B, FAM241B, FAM78B, FANCF, FAT3, FAT4, FAXC, FBXL16, FBXO11, FBXO21, FBXO25, FBXO3, FBXW11, FEM1B, FEM1C, FER, FGF12, FGF13,
FGF14, FGF9, FKBP1B, FLVCR1, FMN2, FMNL2, FNBP1L, FNDC7, FNIP2, FOXA1, FOXA2, FOXD4, FOXN2, FOXO3, FRAT1, FRMD4A, FRMPD4, FRY, FSD1L, FSTL5, FTSJ1, FUT1, FUT9, FYCO1, FYN,
FYRD1, FYTTD1, FZD5, G3BP2, GAB2, GABARAPL2, GABBR1, GABRB3, GABRG2, GABRG3, GABRR1, GALNT15, GALNTL6, GAP43, GATA4, GCNT2, GCNT4, GDAP1, GDAP1L1, GDNF, GDPD1, GET1, GFOD1, GFOD2, GFRA1,
GLP1R, GLRA1, GLRA2, GLRA3, GLT1D1, GNAI1, GNAL, GNAO1, GNAQ, GNAS, GNAZ, GNB1, GNE, GNG2, GNG4, GOPC, GPATCH2L, GPC2, GPHN, GPR12, GPR137C, GPR139, GPR149, GPR173, GPR85,
GPRASP2, GPRIN2, GPRIN3, GRB2, GREB1L, GRIA1, GRIA2, GRIA3, GRIA4, GRIK1, GRIK3, GRIN2A, GRIN2B, GRIN3A, GRK4, GRM1, GRM2, GRM3, GRM7, GRM8, GSE1, GSK3B, GSPT1, GSTA4, GTF2A1,
GTF2F2, GTF2IRD2B, GUCY1A2, GVQW3, H3-3B, HAPSTR1, HCFC2, HCN4, HDGFL3, HDX, HEATR5B, HECA, HECTD1, HECTD4, HECW1, HELZ, HENMT1, HERC1, HGSNAT, HINT3, HIPK2, HIVEP2, HLTF, HMGCLL1, HMGCR,
HMGCS1, HMX2, HMX3, HOMER1, HOXA5, HOXB5, HOXB6, HOXB7, HOXB8, HOXB9, HRK, HS3ST1, HS3ST5, HS6ST1, HS6ST2, HS6ST3, HSBP1, HSBP1L1, HSDL1, HSPA12A, HSPA13, HTR1A, HTR1B, HYCC2, IFRD1,
IGBP1, IGFBPL1, IGSF21, IGSF3, IL7, IMPA1, IMPG2, INA, INO80D, INPP4A, INSIG1, INSM1, INSM2, INSYN1, IPMK, IQCJ, IQCJ-SCHIP1, IRGQ, IRX2, ISCA1, ISL1, ITFG1, JAKMIP2, JARID2, JHY,
JMJD6, JMY, JPH3, JPH4, JPT1, KALRN, KANSL1L, KATNAL1, KBTBD6, KBTBD7, KCNA2, KCNA6, KCNB2, KCNC1, KCND2, KCNH5, KCNH7, KCNH8, KCNIP4, KCNK17, KCNK3, KCNMB3, KCNQ3, KCNS2, KCTD10,
KCTD4, KCTD7, KCTD8, KDM1B, KDM5B, KDM7A, KHDRBS3, KIAA0040, KIAA0232, KIAA0408, KIAA0930, KIAA1549, KIAA1549L, KIDINS220, KIF1B, KIF21A, KIF21B, KIF26A, KIF26B, KIF2A, KIF3A, KIF3B, KIF3C, KIF5A, KIF5C,
KIFAP3, KIZ, KL, KLB, KLC1, KLF11, KLF12, KLF7, KLF8, KLHL1, KLHL13, KLHL24, KLHL29, KLHL32, KLHL42, KLHL5, KLHL7, KLHL9, KMT2A, KMT2C, KMT2E, KMT5B, KRABD2, KRABD5, L1CAM,
LAMP5, LAMTOR3, LASP1NB, LBX1, LCOR, LCORL, LCP2, LDLRAD3, LEPROTL1, LGALS12, LGALS8, LGR4, LHFPL3, LHX1, LHX5, LHX9, LIG4, LIN7A, LIN7C, LINGO1, LINGO2, LMBRD2, LMO4, LMX1B, LNX1,
LONRF2, LONRF3, LRAT, LRATD1, LRCH2, LRFN2, LRFN5, LRIG2, LRP12, LRP3, LRP8, LRRC3B, LRRC49, LRRC4C, LRRC55, LRRC7, LRRN3, LRRTM1, LRRTM2, LRRTM3, LRRTM4, LSM11, LUC7L3, LUZP2, LY6H,
LYPD1, LYSMD2, LYSMD4, MAB21L1, MAB21L2, MACIR, MACO1, MAFA, MAGED4, MAGI2, MAMDC2, MAML3, MANEAL, MAP1B, MAP1LC3B, MAP2K4, MAP2K6, MAP3K13, MAP3K9, MAP4, MAP4K5, MAP6, MAP7D2, MAPK10, MAPK4,
MAPK6, MAPK8, MAPKAPK5, MAPRE2, MAPT, MARCHF1, MARCHF3, MARCHF5, MARCHF6, MARCKS, MATCAP1, MATCAP2, MB21D2, MBLAC2, MBOAT2, MCF2L, MCTS1, MDGA2, MEAF6, MECP2, MED12, MEF2A, MEGF11, MEGF9, MEIS1,
MEIS2, METAP2, MFAP3, MFSD6, MGAT4A, MGAT4C, MGAT5, MICAL3, MICU3, MINAR1, MINAR2, MINDY2, MINDY3, MKRN1, MKRN3, MLLT11, MLLT3, MMAB, MMD, MMGT1, MMP16, MMP24, MOAP1, MOB4, MORC3,
MORF4L1, MORN4, MPHOSPH8, MPLKIP, MPP2, MPP3, MPPED2, MPZ, MRFAP1L1, MRPL42, MSANTD3-TMEFF1, MSANTD4, MSMO1, MTF2, MTMR4, MTMR6, MTMR7, MTMR9, MTPN, MTSS1, MTURN, MTUS2, MXD1, MXI1, MXRA7,
MYC, MYCBP2, MYEF2, MYO16, MYO1B, MYO5A, MYO9A, MYRIP, MYT1L, NAA30, NALF1, NANOS1, NAP1L3, NAP1L5, NAPB, NAPG, NAV1, NAV3, NBEA, NCAM1, NCAN, NCBP3, NCOA2, NCOA4, NDFIP1,
NDRG4, NDST3, NDST4, NDUFA5, NDUFAF4, NDUFAF5, NECAP1, NEDD4L, NEFL, NEFM, NEGR1, NELL1, NELL2, NEMF, NETO1, NEXMIF, NF1, NFIL3, NGRN, NIPA1, NIPAL2, NIPSNAP3B, NKAIN3, NKX1-2, NLGN1,
NLGN4X, NLK, NLN, NLRP1, NMD3, NMNAT2, NMUR2, NNAT, NOL4, NOL4L, NOVA1, NPEPPS, NR2C2, NR5A2, NRAS, NREP, NRG1, NRG3, NRN1, NRSN1, NRXN1, NSD3, NSG1, NSG2, NSUN3,
NT5C2, NT5C3A, NTM, NTNG2, NTRK2, NTRK3, NUDT3, NXPH1, OCIAD2, ODF2L, OGA, OLFM1, OLFM3, ONECUT1, ONECUT2, ONECUT3, OPCML, OPRK1, OPRM1, OR10Z1, ORC4, OSBPL6, OSBPL8, OTP, OTUD7A,
P2RX3, PAFAH1B1, PAIP1, PANK3, PAPOLG, PAPPA, PARP6, PARVB, PAX5, PBRM1, PBX3, PCDH10, PCDH11X, PCDH15, PCDH17, PCDH20, PCDH9, PCDHA10, PCDHA12, PCDHA3, PCDHA4, PCDHAC2, PCDHB10, PCDHB12, PCDHB14,
PCDHB2, PCDHB3, PCDHB9, PCGF3, PCLO, PCMT1, PCNX4, PCSK2, PCYT1B, PDE10A, PDE1C, PDE4B, PDE4DIP, PDIK1L, PDPK1, PDS5B, PDYN, PDZD7, PDZRN3, PDZRN4, PEDS1, PEG10, PGAP4, PGBD1, PGM2L1,
PHACTR1, PHACTR3, PHF14, PHF21B, PHOX2A, PHOX2B, PHYHIPL, PIAS1, PIK3CA, PIK3IP1, PIK3R3, PIP4K2B, PIP4P2, PITPNB, PITPNC1, PJA2, PKIA, PKMYT1, PKN2, PLCB4, PLCL1, PLCXD2, PLCXD3, PLD5, PLEKHA6,
PLEKHM3, PLPP6, PLPPR1, PLPPR5, PLXNA2, PLXNC1, PMFBP1, PNLIPRP3, PNMA2, PNPLA8, POLG2, POMK, POPDC3, POU2F2, POU4F1, POU4F2, POU4F3, POU6F2, PPFIA2, PPIP5K2, PPM1A, PPM1B, PPM1E, PPM1K, PPM1L,
PPP1R13B, PPP1R2, PPP1R9A, PPP2R2B, PPP2R2C, PPP2R3A, PPP2R5E, PPP3CB, PRDM10, PRDM14, PRDM2, PREPL, PRICKLE1, PRICKLE2, PRKACB, PRKAR2B, PRKCB, PRKX, PRMT8, PROC, PROX1, PRPH2, PSD2, PTBP2, PTBP3,
PTCHD1, PTCHD4, PTER, PTGER3, PTH2R, PTPN1, PTPN5, PTPRG, PTPRN2, PTPRT, PTPRU, PYROXD1, QSER1, RAB10, RAB11A, RAB14, RAB18, RAB1A, RAB2A, RAB2B, RAB30, RAB33A, RAB39B, RAB3A, RAB3B,
RAB3C, RAB40B, RAB4A, RAB6A, RAB6B, RAB9B, RABGAP1L, RABIF, RAI2, RALGAPA1, RALGPS1, RALYL, RANBP6, RANBP9, RAPGEF4, RAPGEF6, RAPH1, RASGEF1B, RAX, RB1CC1, RBFOX1, RBFOX2, RBFOX3, RBM18, RBM24,
RBM4, RC3H1, RC3H2, RCAN2, RCHY1, RCOR3, RDH11, REEP1, RELCH, RELN, RESF1, RET, RGMB, RGS10, RGS17, RGS7BP, RIC3, RICTOR, RIIAD1, RIMBP2, RIMKLA, RIMKLB, RIMS1, RIMS2, RIMS3,
RIOK3, RIPK2, RLIM, RND3, RNF11, RNF111, RNF115, RNF144A, RNF146, RNF150, RNF152, RNF180, RNF2, RNF24, RNF38, RNF44, RNMT, ROBO1, ROBO2, RORB, RPL15, RPL17-C18orf32, RPS6KA2, RPS6KA6, RPS6KL1,
RRAGB, RRN3, RSBN1, RSBN1L, RSF1, RTCA, RTL8B, RTN1, RTN3, RTN4, RUFY2, RUNDC3A, RUNDC3B, RUNX1T1, RUSC1, RYR3, SACS, SALL1, SALL3, SANBR, SARAF, SARM1, SATB1, SBK1, SC5D,
SCAI, SCAMP1, SCAND3, SCAPER, SCD5, SCG3, SCG5, SCHIP1, SCML4, SCN2A, SCN3A, SCN3B, SCN7A, SCN9A, SCOC, SCRT1, SCRT2, SCYL2, SEC11C, SECISBP2L, SELENOI, SELENOT, SELL, SEMA3A, SEMA6D,
SENP7, SEPTIN3, SEPTIN6, SERINC1, SERINC3, SERPINI1, SESTD1, SETBP1, SEZ6L, SEZ6L2, SGCB, SGCD, SGCZ, SGIP1, SGTB, SH3BP5, SH3GL2, SH3GL3, SH3GLB1, SH3RF1, SHANK2, SHC4, SHH, SHISAL1, SHOC2,
SHROOM2, SIAH3, SIM1, SKAP2, SLC12A6, SLC16A14, SLC17A6, SLC1A1, SLC1A2, SLC1A4, SLC24A3, SLC25A14, SLC25A27, SLC25A36, SLC25A46, SLC26A3, SLC35A5, SLC35E2B, SLC35F1, SLC35F4, SLC37A1, SLC38A1, SLC38A2, SLC39A6, SLC44A5,
SLC4A7, SLC4A8, SLC5A7, SLC6A2, SLC6A5, SLC9A7, SLCO5A1, SLIT3, SLITRK1, SLITRK3, SLITRK4, SLITRK5, SLTM, SMAD1, SMAD2, SMAP1, SMAP2, SMARCAD1, SMARCC2, SMIM13, SMIM18, SMIM29, SMPD3, SNAP25, SNAP91,
SNCA, SNRNP27, SNTG1, SNX10, SNX30, SNX4, SOAT1, SOBP, SOCS2, SORBS1, SORBS2, SORCS3, SOS2, SOX11, SOX4, SP4, SPAG9, SPAST, SPATA31H1, SPATA9, SPHKAP, SPIN3, SPIN4, SPNS1, SPOCK1,
SPOCK2, SPOCK3, SPRING1, SPRYD7, SPTAN1, SPTLC2, SRCIN1, SRD5A1, SRGAP1, SRRM4, SRSF8, SS18L1, SSBP3, ST3GAL5, ST6GAL1, ST6GAL2, ST8SIA3, ST8SIA4, STAM, STARD3NL, STARD4, STAT4, STK32A, STMN1, STMN2,
STMN4, STMP1, STOX2, STRBP, STS, STX12, STX6, STX7, STXBP1, STXBP5, STXBP5L, STXBP6, SUCLA2, SUGT1, SULT4A1, SV2A, SV2B, SV2C, SVIP, SVOP, SYN1, SYNGAP1, SYNGR3, SYNJ1, SYNPR,
SYNRG, SYP, SYT1, SYT12, SYT13, SYT14, SYT16, SYT2, SYT4, SYT5, SYT6, TAC1, TAFA1, TAFA2, TAFA4, TAFA5, TANC2, TAOK1, TAPT1, TBC1D12, TBC1D19, TBC1D24, TBC1D30, TBCC, TBPL1,
TCAF1, TCEAL7, TCERG1L, TDRD15, TDRD6, TENM1, TERF2IP, TET1, TET2, TET3, TFAP2A, TFAP2B, THAP2, THEM4, THSD7A, TIPRL, TM2D3, TMCC1, TMCC3, TMED8, TMEFF2, TMEM121B, TMEM14A, TMEM163, TMEM167A,
TMEM169, TMEM170B, TMEM178A, TMEM178B, TMEM196, TMEM200A, TMEM200C, TMEM255A, TMEM271, TMEM33, TMEM35A, TMEM59, TMEM65, TMOD2, TMPRSS4, TMTC4, TMX4, TNIK, TNKS, TNPO1, TNR, TOMM20, TOMM70, TOP2B, TP53BP1,
TPD52, TRAK2, TRAM1L1, TRAPPC2, TRAPPC6B, TRHDE, TRIM13, TRIM2, TRIM23, TRIM26, TRIM33, TRIM36, TRIM67, TRIO, TRIQK, TRUB1, TSC22D1, TSG101, TSHZ3, TSNAX, TSPAN13, TSPAN5, TSPAN7, TSPYL1, TSPYL4,
TTBK1, TTBK2, TTC13, TTC28, TTC3, TTC33, TTC39C, TTC6, TTLL7, TUBA1A, TUBB2A, TUBB2B, TUBB4A, TUFT1, TULP4, TXNDC15, TXNDC16, TXNL1, UBE2D1, UBE2G1, UBE2J1, UBE2K, UBE2Q2, UBE2QL1, UBE2W,
UBE3A, UBL3, UBN2, UBQLN2, UBR3, UBXN2B, UCHL1, UGT2B11, ULK2, UNC13A, UNC79, UQCRB, USP12, USP15, USP32, USP33, USP48, VAMP2, VAPB, VASH2, VAV3, VCPIP1, VEGFC, VEZT, VKORC1L1,
VMA21, VPS35, VSIG1, VSNL1, VSTM2A, VSTM2B, VWC2, VWC2L, WDFY3, WDR44, WDR47, WDR7, WNK3, WSB2, WSCD2, XKR4, XKR7, XPR1, XYLT1, YAF2, YIPF6, YTHDF3, YWHAB, YWHAG, YWHAH,
YWHAZ, ZBED11, ZBED4, ZBTB10, ZBTB33, ZBTB41, ZBTB46, ZBTB8A, ZC2HC1A, ZC3H13, ZC4H2, ZCCHC12, ZCCHC18, ZDHHC15, ZDHHC17, ZDHHC21, ZEB1, ZFAND5, ZFHX3, ZFP14, ZFP30, ZFP37, ZFP42, ZFP90, ZFR,
ZFTA, ZHX1, ZIM3, ZKSCAN1, ZKSCAN2, ZKSCAN7, ZMIZ1, ZMYM2, ZNF10, ZNF117, ZNF195, ZNF197, ZNF234, ZNF24, ZNF248, ZNF25, ZNF250, ZNF254, ZNF260, ZNF280D, ZNF284, ZNF285, ZNF287, ZNF292, ZNF30,
ZNF33A, ZNF33B, ZNF382, ZNF385D, ZNF420, ZNF423, ZNF429, ZNF431, ZNF44, ZNF451, ZNF470, ZNF490, ZNF506, ZNF512, ZNF528, ZNF529, ZNF536, ZNF540, ZNF555, ZNF566, ZNF568, ZNF570, ZNF583, ZNF605, ZNF606,
ZNF608, ZNF623, ZNF626, ZNF630, ZNF654, ZNF675, ZNF681, ZNF697, ZNF703, ZNF706, ZNF708, ZNF711, ZNF713, ZNF737, ZNF763, ZNF770, ZNF780B, ZNF793, ZNF804A, ZNF804B, ZNF81, ZNF836, ZNF84, ZNF880, ZNF891,
ZNF91, ZNF92, ZNHIT6, ZSCAN26, ZSCAN29, ZSCAN9, ZSWIM5, ZSWIM6, ZYG11B

Gene set: GSE133087 5 V 0 METFORMIN HUMAN
Study: GSE133087
